Gene set: BRD-K20755323_-666_HEPG2_6.0_h_40.0_um
Species: Homo sapiens
Database: Harmonizome dataset LINCS L1000 CMAP Signatures of Differentially Expressed Genes for Small Molecules
Set type: small molecule perturbation
Association: gene-small molecule associations by differential expression of gene following small molecule perturbation
Measurement: gene expression by L1000 assay

Increased expression (65):
1060P11.3, ACKR3, ADM, AKR1B10, AKR1C3, ATF3, BTG1, CD24, CDKN1A, CEACAM6, CHIC2, CHN1, COL15A1, CRABP2, DDIT3, DUSP6, EGR1, EMP1, FBN2, FOSB, FOSL1, FST, GAB2, GABRP, GEM,
H1-0, HBEGF, HERPUD1, HIVEP2, HMOX1, IER3, IGHM, IGL, ITGA6, JAM3, JCHAIN, JUND, KDM5A, KDM7A, KLF4, KLF6, KRT6B, MAP1B, MAST4, MME, MT1F, MT1G, MYO1D, NR3C1, PLAGL1,
PLAU, RGCC, RGS1, S100A7, S100P, SERPINE1, SFRP1, TGFA, THBD, TRIB3, TSKU, TXNRD1, VCAN, VEGFA, ZFP36

Decreased expression (47):
- ADH1B (alcohol dehydrogenase 1B (class I), beta polypeptide)
- ADI1 (acireductone dioxygenase 1)
- AMFR (autocrine motility factor receptor)
- ANOS1 (anosmin 1)
- AURKA (aurora kinase A)
- BCHE (butyrylcholinesterase)
- CCNB1 (cyclin B1)
- CCNF (cyclin F)
- CDKN3 (cyclin dependent kinase inhibitor 3)
- CHL1 (cell adhesion molecule L1 like)
- CXCL5 (C-X-C motif chemokine ligand 5)
- DHCR24 (24-dehydrocholesterol reductase)
- DLGAP5 (DLG associated protein 5)
- DMD (dystrophin)
- DNAJB1 (DnaJ heat shock protein family (Hsp40) member B1)
- EHD3 (EH domain containing 3)
- FASTKD5 (FASTK mitochondrial RNA regulator 5)
- FLRT3 (fibronectin leucine rich transmembrane protein 3)
- GATM (glycine amidinotransferase)
- GLUL (glutamate-ammonia ligase)
- HACD2 (3-hydroxyacyl-CoA dehydratase 2)
- HBB (hemoglobin subunit beta)
- HEXIM1 (HEXIM P-TEFb complex subunit 1)
- HMGB2 (high mobility group box 2)
- HMGCS1 (3-hydroxy-3-methylglutaryl-CoA synthase 1)
- HP (haptoglobin)
- IDH1 (isocitrate dehydrogenase (NADP(+)) 1)
- KIF20A (kinesin family member 20A)
- KIF2C (kinesin family member 2C)
- KPNB1 (karyopherin subunit beta 1)
- MEIS1 (Meis homeobox 1)
- MRPL19 (mitochondrial ribosomal protein L19)
- PCDH9 (protocadherin 9)
- PCLAF (PCNA clamp associated factor)
- PDZD2 (PDZ domain containing 2)
- PEX11A (peroxisomal biogenesis factor 11 alpha)
- PTP4A2 (protein tyrosine phosphatase 4A2)
- RRM2 (ribonucleotide reductase regulatory subunit M2)
- SORD (sorbitol dehydrogenase)
- SQLE (squalene epoxidase)
- SUB1 (SUB1 regulator of transcription)
- TAGLN (transgelin)
- TFRC (transferrin receptor)
- TMEM176B (transmembrane protein 176B)
- TOP2A (DNA topoisomerase II alpha)
- TSPAN8 (tetraspanin 8)
- TXNDC9 (thioredoxin domain containing 9)
